# HNF4alpha_DEPLETION_GDS4798_91_human_HepG2 hepatocellular carcinoma cells

Organism: Homo sapiens
Source: Harmonizome dataset GEO Signatures of Differentially Expressed Genes for Gene Perturbations
Set type: gene perturbation
Association: gene-gene associations by differential expression of gene A following perturbation of gene B
Measurement: gene expression by microarray

Increased expression (270):
DGAT1, NFKBIZ, CLIC3, DNAH6, ARMH1, LOX, SOAT2, SPATA2, GYS1, GSDME, LINC00839, LOC100507642, OLFM3, MON1B, LOC100130856, NRROS, LOC643549, STON1, MPPE1, ATG9A, RFPL3, SLC25A20, OPLAH, MMP26, IVD,
RGP1, SERPINA6, LINC00908, RBM12B-AS1, BTBD2, SNHG28, HHIPL1, ESYT1, TDRD5, PRR18, TCTA, AKR1D1, CLU, LOC338963, LOC100507201, JPT1, RIPK2, OR4D2, HCFC1R1, SPNS1, QPCT, PGAM1, GCDH, KRT77, CTSF,
MUC16, G6PD, NINJ1, DHRS3, FAM229B, TMEM37, NETO2, LL0XNC01-116E7.2, PCYT1B, LINC01003, SLC2A4, ATP4B, GPC4, ASB13, KRT35, CIDEB, GLCE, TMEM141, TLX2, MOSPD3, BLOC1S4, ALDH8A1, COQ10A, HOXC10, KIAA0319L,
C1QTNF6, CETN2, CBARP, TELO2, CYRIB, TOGARAM1, RIPOR2, SNX15, VMA22, CAPNS1, BCL7B, PHKA1-AS1, MYH9, DIO1, HYAL1, TMEM64, LAT2, OMP, ZNF542P, CPN2, LINC01123, SLC7A9, LOC101929717, DBNDD1, LGALS2,
CYS1, WFDC6, AFAP1L2, MAK16, SLC30A10, ATP2C2, MSH4, ATG2A, STX1B, KCTD11, GRAMD1B, PNOC, LIM2, MXI1, MUC5AC, FIRRE, CHST9, ATOH1, TBC1D27P, HOGA1, SPAG11B, GJB1, UPK3A, CCDC17, GPAM,
COL6A5, SAA4, LINC00708, EHHADH, AKTIP, KRCC1, H3C10, PLAC8, PTOV1-AS1, TEC, FAM220A, LOC51145, RPL12, MGRN1, NHLH2, ARMC7, SLC30A3, RAB5C, A1CF, GLYATL1, DHRS9, RHOA, H3C12, CDH1, TMED6,
KIF19, ZDHHC23, ZG16B, VNN1, ANKRD52, SNORA65, CYP3A5, LOC147004, LOC284865, CRYBA1, TDO2, PRLHR, RPS27, RYR3, UCP2, PSMG1, HABP2, CTNNA2, TTR, FMR1, CPXM2, LOC221946, BTBD1, GRIK4, ATL1,
AQP4, FNDC4, KLRG2, SMIM24, RETREG2, PRODH2, ARMC3, RBP5, REEP6, ZC3H4, NPLOC4, PIP5K1C, LOC339874, CCR6, ERP27, LOC100287221, LOC283728, CPPED1, GIPC2, MYD88, SLC45A1, KIRREL3-AS2, CSK, SHISA9, DNASE1L1,
SOX3, ALDH4A1, SNAP47, ATP1A3, LOC101929196, LPAL2, KIAA0087, ART4, TMEM150A, NGEF, TXNDC2, MICAL2, LSS, PANK3, OR5P2, TMEM11, SULT2A1, PDZK1, UBE2E2-DT, MON1A, PP13439, LOC254028, SLC39A4, ARHGEF37, TIGD2,
PCGF5, MTMR9LP, PIGZ, RBKS, SEPHS2, GHSR, BPIFA4P, MTTP, LLGL2, RPS6KA1, LOC101928280, UNC45A, SYNC, KLHL30-AS1, TPD52L1, REEP3, SUMF1, CXXC4, PTGDS, LCN15, IQCF4P, PAMR1, GPD2, BOD1, RLN1,
LEAP2, ZMAT4, MS4A7, LOC101929164, SERPINC1, PHYH, NHERF1, ABCC6P1, COBL, FAM13A-AS1, HMG20B, LBX2-AS1, MT1E, P4HA3, TWIST2, DGCR7, EIPR1, NYAP2, LOC100128840, SLC2A6

Decreased expression (209):
SSTR5 TBCCD1 LINC01102 ADAM19 TBX4 LOC441528 TREML2 COL17A1 TXNIP VGLL2 OCA2 LOC101929260 CABP4 DLEU7 PWP2 HAND2 KIF21B DSG4 UCP3 ZNF804A ARHGAP19 CHRNA2 CNP GALR3 GPN3
MFAP2 SLC5A5 ACTA1 GNAI1 MLC1 HK1 CIAO1 B4GALT6 RPA4 ATF5 HIVEP1 TRAV12-2 STAC HRH1 RGS16 TFAP2D PLAGL2 PRDM8 SMOX ZNF345 RNF139-DT S100A4 WFDC2 PTGFR TSPAN5
FLJ25758 ALG10B CDKN2B LOC283887 LOC101928961 LOC653160 SLC4A11 KIF4A MRPS6 OTUD3 NDRG4 YRDC TERB1 FGL1 ARHGEF3 COL4A3 RCC2 KCNJ11 LINC00326 NKPD1 USP32P2 PRRT3 PMAIP1 MMP3 HTR3C
SLC2A1 KLHL15 GPRC5A CCL11 CD40LG DUSP5 AANAT SLC2A3 KCNJ10 NXPH4 ARSI RXFP2 IL27 MATN3 BEST1 FZD5 DCP2 CWF19L2 TAF1A-AS1 LINC00623 CDC23 SLC5A3 DUSP6 NEMP1 EMX2
AGR3 PBOV1 CYP2F1 IGFBP2 KDM7A TPH2 ZNF467 LINC00892 VAC14-AS1 MLLT11 NAGS TTC36 KRTAP2-4 ARG2 SGPP1 GLI2 TRAF3IP3 CTSV YOD1 FAM50B TAF5 TET1 SLC5A8 GPR31 OBP2A
RBM24 TUBD1 SLC7A11 TMC7 WDR74 HRK GPAT3 RIT1 SCML1 NECTIN4 PAX6 CKS1B ANKRD46 SLC51B TGFBR3 GK3 LOC101929406 ANKRD20A5P HES7 TYRO3 EPHA2 AICDA SMURF2 TCF21 TNFRSF10D
GK TRDN SLC6A14 GEM ZNF600 DDC-AS1 GPR15 SLC28A2 CAPN5 MAGEC2 RTBDN FST TFPI2 SH2D4B PRF1 FLJ42351 KCNJ5 LOC100270804 CENPQ OPTC TSPYL3 JAG1 VPS37B CD2 CCNE2
EGR1 ROCK2 IL11 IER3 NEUROG2 CKAP2L PRSS54 SMAGP DLGAP1-AS2 CLEC12B H1-4 SPSB4 TAGAP CRLF3 IL36A ABHD5 BICDL2 TAGLN3 KCNG2 LOC101927884 DISP3 RSPH9 MIR7-3HG LOC101929084 AMN1
ADCY4 SRXN1 ASCL3 KRT15 NGFR FHOD3 SPI1 WEE1 PLA2G3

Study: GDS4798
Link: http://www.ncbi.nlm.nih.gov/geo/query/acc.cgi?acc=GDS4798
